Dnmt3L-Knockout Donor Improve Transfer GSE69007 1
Mus musculus, Enrichr library RNAseq Automatic GEO Signatures Mouse

Study: GSE69007
Set type: genes differentially expressed between conditions of a GEO RNA-seq study

Up-regulated or higher (250):
A930033H14Rik, Abca3, Ace, Adamts5, Adnp, Adra2b, Apbb1ip, Aqp7, Arhgap6, Arid1a, Astn2, Atn1, Atp6v0c-ps2, Atxn2, AW551984, AW822252, Azgp1, BC100451, Bean1, Bmp6, Brd4, Brpf1, Brpf3, Cadm3, Calb1,
Carm1, Cblb, Ccdc116, Cd200r1, Cd200r4, Cdk14, Ceacam3, Ces2g, Cfh, Cherp, Cic, Clip3, Clu, Cmip, Cntn4, Crebbp, D7Ertd443e, Dab2, Dach1, Dctn1, Dlk1, Dop1b, Dpp6, Dsp, Dusp23,
Ebf1, Edil3, Elavl2, Epha7, Erbb4, Erdr1x, Erlec1, Esrrb, Etnk2, Fam124a, Fam193a, Fam222b, Fam78b, Fam98b, Fbxl7, Fcho2, Fmr1, Fto, Galr2, Gata2, Gdf6, Gm10295, Gm10359, Gm10600, Gm10705,
GM10722, GM11027, Gm11225, Gm11249, Gm12671, Gm12693, Gm13237, Gm14117, Gm15446, Gm15515, Gm18359, Gm19035, Gm20430, Gm21742, Gm28661, Gm29013, Gm31663, Gm3883, Gm4034, Gm4924, Gm5987, Gm7367, Gm8451, Gm9403, Gm9794,
Gm9795, Gm9843, Gm9845, Gm9958, Gnaz, Gse1, Gsk3b, Gstt2, Hal, Hepacam2, Hoxb1, Hoxb13, Hoxc10, Hoxc6, Hoxc9, Hoxd8, Hsd3b6, Ido2, Igf2, Igfbp3, Ipo13, Irf8, Islr2, Itprid2, Kank4,
Kat2a, Kcna3, Klk14, Klk9, Klra4, Kmt2d, Magee1, Mamld1, Map4, Mc1r, Mcoln2, Mid1-ps1, Mrip-ps, mt-Nd6, Mta1, Mta3, Mylk4, Myo1f, Nav1, Nav2, Ncor2, Ndufa12-ps, Negr1, Nell1, Nfasc,
Nisch, Nlgn1, Myc, Nova1, Nova2, Noxo1, Npas3, Npbwr1, Npffr1, Nr2f2, Nr4a2, Nrcam, Nrk, Nyap2, Pacs1, Pam16l, Pcbp1, Pcbp2, Pcdhgb2, Pclo, Pdk2, Peg10, Pitpnb, Pld3, Plxna2,
Polr2a, Pou3f4, Ppp3ca, Prex1, Prickle2, Prl2c2, Prr12, Prrc2a, Prrc2b, Ptpn23, R3hdm2, Rab11b-ps2, Rab11fip3, Rnf10, Rnps1-ps, RP23-145I16.3, Rpl30-ps3, Rpl36a-ps2, Rpl37rt, Rps16-ps2, Rps2-ps10, Rps2-ps6, Rraga, Rtn1, Scaf4,
Scara5, Sec24a, Sema6a, Serf1, Siglec1, Sipa1l3, Slc27a6, Slc30a1, Slc38a12, Slc5a7, Smap1, Snai2, Sox4, Spen, Srgap1, Srrm1, St8sia4, Stambp, Stau1, Stxbp1, Sugp1, Tacc2, Tdg-ps, Tdg-ps2, Tenm1,
Tgfb1, Tmem254, Tnfsf15, Trabd2b, Trrap, Tshz2, Ubap2, Ubb-ps, Ube4b, Usp42, Vegfb, Wasf3, Zcchc10, Zdhhc9, Zeb2, Zfhx2, Zfhx3, Zfhx4, Zfp385b, Zfp457, Zfp609, Zfp663, Zfp760, Zfp804a, Zfpm2

Down-regulated or lower (250):
1700003F12Rik, 1810049J17Rik, 4921513D11RIK, AC149090.1, Acot1, Alpl, Anapc16, Apba3, Arhgef39, Dok1, Atp5f1e, Atp5mc2, Atp5mc3, BC003965, Bdkrb1, Bok, Ccl2, Ccl8, Cenpw, Cetn2, Chchd1, Chchd2, Chmp6, Cks2, Clec18a,
Coq3, Cox8a, Creb5, Crip1, Ctdsp2-ps, Cxcl10, Cyp4f41-ps, Dapk2, Dhrsx, Dohh, Drc12, Drd4, Dusp28, Dut, Ebp, Eci1, Ecscr, Eif3i, Eif4a-ps4, Eif4ebp3, Emg1, Erich5, Erln, Fabp5, Fau,
Fkbp11, Frs3, Gadd45b, Gdf7, Gjb3, Glipr1, Gm10123, Gm10177, Gm10382, Gm12338, Gm12586, Gm12895, Gm12896, Gm13340, Gm14494, Gm15280, GM15662, Gm15710, Gm15725, GM20390, Gm21811, Gm2445, Gm26566, Gm3055, Gm43110,
Gm4767, Gm5637, Gm5879, Gm650, Gm6565, Gm8318, Gm9385, Gm9396, Gmnn, Gpx4, H2-D1, H2-K1, H2ac10, H2ac11, H2ac12, H2ac13, H2ac22, H2ac4, H2ac6, H2ac7, H2ac8, H2aj, H2az1, H2bc11, H2bc12,
H2bc13, H2bc14, H2bc15, H2bc24, H2bc3, H2bc6, H2bc8, H3c1, H3c10, H3c15, H3c2, H3c3, H3c4, H3c6, H4c1, H4c18, H4c2, Haus4, Hspa1a, Hspa1b, Iah1, Icosl, Ifitm5, Igfbp2, Jtb,
Lamtor4, Lars2, Lif, Magoh, Map7d2, Mettl21a, Mettl25b, Mfrp, Mmp23, Mrpl18, Mrps12, Mrps16, Mrps25, Mrps28, Mydgf, Myzap, Nanp, Ndufa12, Ndufa2, Ndufa9, Ndufb2, Ndufb3, Ndufb6, Nedd1, Nenf,
Nme2, Nt5e, Ntn4, Nudt22, Nup37, Oas1a, P2ry12, Pam16, Pdlim2, Pex39, Pgls, Pgp, Plaat3, Plac8, Pop4, Ppia, Prdx4, Prr7, Psmb4, Pycr2, Pym1, Rdm1, Reg2, Rnaseh2c, Rnf17,
Romo1, RP23-402O17.1, Rpl10, Rpl12, Rpl13, Rpl14-ps1, Rpl19-ps11, Rpl22l1, Rpl27, Rpl27a, Rpl35a, Rpl36a, Rpl37, Rpl39, Rpl39-ps1, Rpl9, Rplp0-ps1, Rplp1, Rplp2, Rps15a, Rps19, Rps2, Rps2-ps9, Rps20, Rps21,
Rps27, Rps29, Rps3, Rps4x, Rps7, Samd9l, Scand1, Sec11a, Selenoh, Sem1, Sfn, Slc25a34, Slc38a11, Slc38a8, Slco4a1, Smagp, Snrpb, Snrpf, Snrpg, Specc1, Spsb3, Srp19, Syt13, Tbcc, Tdg,
Timm44, Tmem205, Tmem238, Tmem242, Tmem256, Tmprss11a, Tradd, Traf1, Trir, Tspo, Tstd3, Tuba1c, Tymp, Uqcc6, Uqcr11, Uqcrh, Urod, Wdfy1, Xaf1, Yrdc, Ywhaq-ps1, Zfp213, Zfp40, Zfp433, Zfp52
